Gene set: Von Hippel-Lindau Acts Controlling GSE122900 1
Species: Mus musculus
Database: Enrichr library RNAseq Automatic GEO Signatures Mouse
Study: GSE122900
Set type: genes differentially expressed between conditions of a GEO RNA-seq study

Up-regulated or higher (250):
Nags Rcor2 Gm10293 Stc1 Gm3194 Gpi1 Lrrc3b Kdm5b Cd74 Muc2 Kcng2 Espn Sqle Cavin3 Gm12537 Gm6560 Pdk1 Mkrn1 Krt19 Stat6 Gpi-ps Kdm7a Ccng2 Ezr Zfp764l1
Jmjd6 Dnah5 H2-Aa Soat1 Eid1 Plekha2 Bsg Abcc1 Apln Tnfaip3 Nadk2 Epb41l4b Uaca Inha Rasl12 Nampt Vegfa Fzd1 Tmem74b Hprt1 Gm4518 Kdm3a Mxi1 Vma22 Cfap144
Gm4929 Ciart Pals2 Tnnt3 Gm13812 Dgat2 Whamm Parp9 Fam162a Arhgap29 Gm8349 Rnf181 Ppp1r3g Homer1 Igfbp2 Proser2 Rora Aldoc Slc2a3 Gbe1 Barx2 Rab39a H2-Ab1 Clybl Nxph4
Itih2 Gm10290 Pkp2 Gsdme Grhpr Atp7b Ankzf1 Cd34 Coxfa4l2 Ppme1 Sncb Plod1 Spidr Fgf11 Slc30a9 2310022B05Rik Egln3 Gapdh Sptb H2-Q4 Eno1 Upp1 Ier3 Ankrd37 P4ha1
Higd1a Hrc Samtor Zfp654 Kbtbd13 Rnf208 Slc37a4 Gm11110 Mif Rnf145 Mgarp Ripk3 Gm5108 Triobp Myl7 Smim3 RP24-323I19.1 Prelid2 Shmt2 Hcar1 Pfkp Cnnm1 Egln1 H2-K1 Bnip3l
Npepps Aldoa Aire Bhlhe40 Ptpn3 Aplp1 Sdc4 Gys1 Tmem45a Alkbh5 Gm9790 Rnf217 Trappc6a Slc16a3 1600014C23Rik Tbl2 Map2k1 Aox4 Slc19a2 Neurl1a Rgs11 Gm16470 Cbln3 Fam169a Zswim5
Pfkfb3 Gm13810 Slc2a1 Hk1 Mboat2 Tef Prkab2 Loxl2 Ap5b1 Fhad1 H2-DMb1 Pfkl H2-Eb2 Clcn3 Reep1 Asph Dlc1 Atg9b Stc2 Ascl2 Ar B4galnt3 Mpp2 Nlrp6 Pkm
Pgam1 Bnip3 Gm5559 Pgk1 Bhlhe41 Gm10481 Plod2 Ak4 Gm12286 Slc35f3 Gm5537 Gm9869 Mthfd1l Agl Per2 Adamts15 Armh4 Pde1b Tpi1 Slc27a3 Galk1 Cpq Rundc3b Snrpn Gm14760
Or2y7 Bcl11b Adora1 Tpd52 Ero1a Cfap20dc Pgm2 Gm12416 Flt4 Hlcs Vldlr Fchsd2 Prelid1 Slc38a3 Skap1 Adamts13 Greb1 Cox4i2 Fam184b Gtf2e2 Ddit4 Ndufv3 Gm2451 Enpp2 Frmd3
Dnajc5 Celf2 Tes Ndrg2 Rtn4rl2 Adm2 Gck Abhd18 Khnyn Nr0b1 Lonp1 Hk2 Dipk2a Fcgbp Kdm4b Dtx3l Kbtbd11 Tnfsf9 Gm4217 A2m Kank3 P4ha2 Epm2a Ldha Ciita

Down-regulated or lower (250):
mt-Co3, Dpf3, Hif1a, Mest, Ctps1, Ptges3-ps, Nfkb1, Dock5, Fads1, Tmem44, Dync1i1, Ramp2, Tcf7, Pianp, Golm1, GM20499, Scrn1, Lmo1, 3425401B19Rik, Gm16867, Pcdhgb4, Slc7a5, St3gal4, Ece1, Flcn,
Peg12, Casz1, Meox1, Klf15, Scd1, Podxl2, Capn6, Arnt2, Slc12a7, Cracd, Mapk4, Adnp2, Nherf1, Rims2, Gldc, Mras, Cdh22, Igfbp4, Vhl, Nos1, B9d2, Slc9a5, Gm29216, Emp3, Amigo2,
Cacng7, Pcdhgc5, Gpd1l, Rasa3, Unc5c, Mical1, Crb2, Ly75, Tmod1, Sntb2, Nup210, Actn3, Mical2, Adk, Vtn, Tyro3, Mcam, Umps, Fech, Mmd, Col11a2, Zfp239, Mapk12, Heg1, Gnb4,
Axl, Dcx, Abhd14a, Gm10233, Msn, Klhdc10, Atp2a1, Alkbh4, Mafb, Orai3, Simc1, 2310061I04Rik, Plekho1, Cenpv, Ptrh2, Pnkd, Wfdc1, Prob1, Rbpms2, Cmtm7, Bpnt1, Ngfr, Add2, Coxfa4, Camkk2,
Fbn1, Rflnb, Naa20, Gm13835, Itpripl2, Vim, Cbr2, Tpm2, Syde1, Rpl30-ps10, Reep2, Slc8a2, Sacs, Srgap2, Fjx1, Kcnip2, Fgd3, Tns2, Fam53b, Cdo1, Homer3, Mmp2, Pitrm1, Smpdl3b, Elovl5,
Rhoc, Adamts12, S1pr2, Abca7, Nsg1, FUT10, Gm9821, Gm10193, Pknox2, Mrps18b, Hoxb9, Thbs3, Sh2b3, Pigk, Csf1, Cacna1g, mt-Co1, Fez1, Plekhh2, Ttc28, Abcg2, Arsb, Prr5, Enho, Niban2,
Srgap3, Igf2bp3, Gm13394, Pole2, D16Ertd472e, Exosc1, Dpysl4, Reep5, Hmgn2-ps1, Pltp, Eml1, Pkp4, Tmed3, Nell2, Rassf4, mt-Nd5, Shmt1, Lrrk1, Cachd1, Sesn1, Lix1l, Ccdc166, Letmd1, Shd, Ssc5d,
Jcad, Cpne2, Slc6a13, Metrn, Scpep1, Tspan9, Aen, Lrrc75a, Prrx2, Grina, Wnk4, Limch1, Pcbp3, Fxyd1, Gli2, Msmo1, Mxra7, Raet1d, Serpinf1, Cdca7, Cox6b2, Stom, Prmt3, Kcnh3, Aldh1b1,
St6galnac4, Lrrc4b, Fbxo31, Asic3, Svep1, Zcchc24, Abat, Cox15, Oaf, Fuz, Iffo1, Dclk2, Marveld1, Fignl2, Slc44a2, Grhl1, Sdk2, Hyal1, Snai1, Rtn4r, Srm, Epn3, Wdr5b, Rnf122, Pamr1,
Tnfaip2, Wipf1, Ttc23, Poglut2, Pygm, Sprtn, Exosc10, Mthfd1, Dcstamp, Cox6c2, Fcgrt, Maf, Flnc, Rnf213, Sarm1, Man1c1, C1s2, Gypc, Slc20a1, St6galnac5, St6galnac6, Chst2, Adam19, Akr1b1, Lamb2
